Mediator Med23 Hippocampal Neurogenesis GSE152113 1
Mus musculus, Enrichr library RNAseq Automatic GEO Signatures Mouse

Study: GSE152113
Set type: genes differentially expressed between conditions of a GEO RNA-seq study

Up-regulated or higher (250):
Diaph2, Slc45a4, Foxf1, Gm44180, Ifi27l2a, Gm6560, Rps13-ps1, Rora, Stx4a, LHFP, Cavin1, Olr1, Decr1, Nxpe2, H2-T24, Slc22a13b, Eci3, Des, Rap1b, Gapdh, Gm16487, Gm10273, 4930431P19Rik, Fpr1, Ankrd23,
Kifc3, RP24-560O24.2, Lhx5, Acot4, Gm7206, Def6, Tlr4, Gm12070, Stab2, Ugp2, Ppp1r3c, Pheta2, Arhgap29, Csgalnact2, Htra1, Tmem154, Sppl2a, H1f4, Gpr183, Gm29013, Thrb, Gja5, Rhox4b, Gas6, Gm28539,
GM10720, Catsperg2, Cox7c-ps1, H2-T22, Pcsk1, Rgsl1, GM20699, Phkb, Nfkbie, Bcl6b, Bcl2l15, Zcwpw2, Gm12250, Htr5b, Rabepk, Clybl, Zfp1009, Zfp217, Ier3, Mob1a, Gmpr, Samd11, Pcdhgb1, Adra2a, Ifngr2,
Tmem71, Nr2f2, Pstpip1, Gm2420, Gm13988, Gm14659, Cx3cl1, Dmp1, Siglecf, Wwtr1, S1pr4, Sod2, Gm8318, Erlec1, Tnfaip8, Soat1, Nrros, Rsu1, Etfa, Rab5if, Aldh1a7, B4galnt2, Fmo1, Pde11a, P4ha1,
Dtwd1, Gm12416, Rilp, Il17rc, Gm3200, Cd302, Il1a, Cryz, Areg, Galnt18, Rras, Qprt, Col12a1, 1700030C10Rik, Dnajc10, Sla2, Exoc3l4, Slc2a5, Gm1043, H2-K1, Htr1b, Sh3tc1, Ckm, Lipo3, Vsig2,
Insig2, Tektip1, Gm21748, Ankrd34a, Coro1a, P2ry1, Rtp4, Gm1818, Pawr, Kcp, Syt12, Syt10, Rhoh, Tnfsfm13, Nkx6-1, Eps8l1, Tmem47, Gm15427, Slc25a41, Gm28374, Gm9385, Cyp4f14, Asah1, Nfkb1, Gm12537,
Glrx, Rps18, Col18a1, Esrra, Gm14416, Gsap, Gm17709, Adrb2, Irak4, Rnf207, Slc39a11, Gm5891, Parp12, Casp4, Scube1, Oacyl, Gm10566, Gm15789, Mettl24, Tsga13, Gm10662, Mmp25, AW822252, Snx18, Serpina3g,
Gpr176, Slc16a1, Gm10284, Cp, Rfk, Gm43580, Gm8797, Acrv1, Bmx, Serpinb1b, Btg1, Slc38a6, Asph, Fbxw15, Klhl30, Esp6, Crot, Sp100, Nptn, GM21860, Pear1, Rps4l, Slc1a2, Nrp1, Gm5093,
Sis, Krcc1, Asb16, Igfbp2, Acad10, Gm10250, Rbm8a2, Sema3g, Stac, Pcdhgb6, Sfi1, Dact2, Lpar3, Tlr9, Cdsn, Epsti1, Gm16409, Msrb3, Rnft1, Mmp14, Apool, Gpr146, Id3, Slc7a2, Dlec1,
Gng5, Clec7a, Chac1, Mup2, Smox, Pakap, Ppm1k, Leprot, Tfpi, Pcdha4, Numb, Strc, Gpr37l1, Sdcbp, Gm16470, Cd300lf, Noct, Rtn4rl2, Ltbr, Gm15547, Kcnc4, 3110001I22RIK, Gm11425, H2bc8, Gm13292

Down-regulated or lower (250):
Gng3, Myh15, Zcwpw1, Ptprr, Ca12, Tom1l2, Celsr3, Abi3bp, Yeats2, Fhl1, Srrm3, Ephb2, Gm9996, Cfap100, Vmn2r29, Tssk4, Clstn3, Map3k13, Scrt1, Tlcd3b, Slc14a2, 4933402D24Rik, Rps18-ps5, Gm17137, Lpcat4,
Gm16867, Gm17083, Prickle4, Tmem86b, Rab3b, Acd, 6820431F20Rik, Tspan32, Gdap1l1, Msmp, Nr4a3, Top3a, Per1, Poc1a, Scx, Zfp358, Igdcc3, Arnt2, Cacna1b, Mmp24, BC053393, CK137956, Tmem191, Gm20517, Rps18-ps6,
Zfp862-ps, Snhg16, Gsx1, Gm12191, Gm21811, Gm10297, Gpr34, Acr, Elavl3, Erln, Plagl1, Adcy8, Gm44629, Mamdc4, Dusp26, Lrrc56, Ppfia2, Uty, Gjd2, Spaca7b, Gm10643, Gm26920, 6330549D23Rik, Vcp-rs, Slc25a2,
Cdk5r1, Gm15009, Ppox, Klhl34, Epha10, Erbb4, Zkscan2, Gm10647, Nlrp5-ps, Esrrb, Phf21b, Ovgp1, Gm20537, Glo1, Gm8206, Ap3b2, Eif2s3y, Stxbp5l, Bicdl2, Gm12503, Gnrh1, Pcdhga11, Bsn, Rasl10b, Atat1,
Rttn, Mapt, Clca3a1, Ttc9, Stambp-ps1, Ice1, Pde2a, Nanos2, Ly6g5b, Natd1, Kif7, Shc3, Glo1-ps, Ipp, Grid2, 2610005L07Rik, Gm20715, BC107364, Gm15737, H2ac11, Nfxl1, Celf3, Trim43b, Syt2, Chd5,
Prkd3, Fbxl18, Fstl5, Ppfia3, Gm6254, Szt2, Gm12993, Pate14, Tigit, Peg3, Ss18l1, Gm21092, Ints6, Fndc7, Mei4, Gm10155, Tmem265, Lzts3, Tmem169, Gprin1, Mef2b, Unc5d, Rpsa-ps9, Ahrr, Ednrb,
Prrt2, Pard6g, Gm21969, Shisal1, Clasrp, Rnf223, Lrp11, Six3, Cnot10, Cdk2ap1rt, Gga3, 1700048O20Rik, Rtl6, 9130213A22Rik, Slc28a3, Kcnq3, Adgrg6, Plppr1, Brsk1, Acvr2b, Rufy4, Slc44a5, Aaas, Sack1e, Pcdh17,
Polr2a, Phc1, Rpl30-ps10, Adat2, Ina, Selenoo, Gm20605, Gm37313, Pcdhb6, Kif1a, Igsf21, Pclo, Cdh17, Dytn, Zscan18, Ret, Gm20518, Duxbl1, Zfp783, Entpd4, Gm12715, Thsd7a, Hcn3, Idi2, Dennd11,
Rpl17-ps8, Syt9, Dnase1l2, Rhox4f, Syngr3, Zfp579, Gm15725, Pfkfb1, Tvp23a, Vwa5b1, Arel1, Gm21064, Msh5, Ccp110, Tmem145, Gm6483, Tbc1d22b, Mdn1, Traf6, AA413626, Wnt2b, Gask1a, Mast1, Dennd6b, Syt14,
Gm14308, 4933427D14Rik, C2cd4c, Bmerb1, Shank2, Kdm5d, Akap6, Chd6, Zfp957, Gm37240, Nbea, Slc12a8, Gm12928, Ncoa7, Tmem178b, Col19a1, Clcn6, Fbxo17, Sntg2, Smt3h2-ps4, Dcp1a, Ddx3y, Ttbk1, Cacna1h, Ggn
